CPC015 A375 6H-cgk 733-10.0
Homo sapiens, Enrichr library LINCS L1000 Chem Pert

Set type: genes differentially expressed after treatment with a drug or compound
Resource: https://clue.io/

Up-regulated or higher (130):
AAK1, AASS, ABCC6, ACO2, ADAM10, ADCY2, ADCYAP1, ADGRB1, ADH5, AKR1C1, ALDOB, ANP32A, AOX1, AP2S1, AP3S2, APOE, APOOL, ARHGAP35, ARID5A, ASAH1, ASRGL1, ATAD2, ATP1A1, ATP6V0E1, BCKDK,
BDKRB2, BTF3P11, BUB1, C11orf71, C2CD2L, C2CD5, C6orf62, CBLL1, CCDC144A, CCDC22, CCDC59, CCL25, CCND1, CD40, CDH3, CDHR1, CENPS, CEP104, CFH, CLDN14, CLPP, COPS7A, CORIN, CPA4, CRTC3,
CRY2, CTBP2, CTF1, CYP2J2, CYP2W1, DBH, DCTN5, DMP1, DNAH3, DNAH9, DNTTIP2, DPM2, DPYD, DR1, DYNC2LI1, EDNRA, EIF1AX, EIF4B, ELAC2, ELAVL1, ELF5, ELN, EPOR, ERG, ERLIN1,
EZH2, FBXL12, FBXO9, FERRY3, GAPDH, GNL3L, GREM2, GRID2, GRM4, GYS1, HEMK1, HHEX, HSD17B11, ITGB3, ITGBL1, JUN, KAT6B, KIF5C, MAIP1, MARK1, MNAT1, NOS3, NOSIP, NPAS1, NPAS2,
NR0B1, NR2F6, PCDH7, PKP3, PLS1, PMPCA, PNLIPRP2, PPP2R3C, PRCP, PRKAG2, PTK2B, RARB, RBPJ, SIGLEC7, SLC14A2, SLC27A3, SMC1A, SMNDC1, SNCA, ST3GAL6, STXBP2, SYDE1, SYNGR3, TCERG1, THAP11,
UBE2C, UBQLN2, UTP14A, VWA7, ZNF862

Down-regulated or lower (50):
ABCE1, ALDOA, AMN, ARAP2, AUP1, BHLHE40, CALY, CASP1, CDC14B, CFAP68, CHD3, CLEC1B, COPB2, COPS8, CTNNA1, CYLD, CYP1A1, DDR1, DNAJB1, DSP, EGFR, ELK4, ENPP1, FAM234B, FERMT2,
FKBP4, GABRR2, GPAA1, GZMK, HLA-DRA, HS3ST1, HSPA13, IFNA14, IFT122, INPP5B, IPO9, JMJD7, KCNK7, LHCGR, PLXNA1, PUS7L, PWP1, RPL18, SESN1, SIKE1, TBX10, TMCO1, TMEM230, TOMM70, USP22
